Organism: Homo sapiens
Source: Harmonizome dataset NIBR DRUG-seq U2OS MoA Box Gene Expression Profiles
Set type: drug perturbation
Association: gene-drug perturbation associations by differential expression of gene following drug perturbation
Measurement: gene expression by RNA-seq

Increased expression (3):
FKBP1A, DHPS, BCL11B

Gene list: BB-40-KK84_0.1uM
Dose=0.1uM, N-(6-Aminohexyl)-5-Chloro-1-Naphthalenesulfonamide, Calmodulin Antagonists;K(V)11.1 (erg1) Channel Blockers;K(V)1.5 Channel Blockers targeting CALM1, KCNA5, KCNH2 (Novartis, 5681)
Link: https://pubchem.ncbi.nlm.nih.gov/compound/5681
